Organism: Homo sapiens
Source: Harmonizome dataset LINCS L1000 CMAP Signatures of Differentially Expressed Genes for Small Molecules
Set type: small molecule perturbation
Association: gene-small molecule associations by differential expression of gene following small molecule perturbation
Measurement: gene expression by L1000 assay

Increased expression (11):
- 1060P11.3
- COL14A1 (collagen type XIV alpha 1 chain)
- CRISPLD2 (cysteine rich secretory protein LCCL domain containing 2)
- CXCL12 (C-X-C motif chemokine ligand 12)
- EFEMP1 (EGF-like fibulin extracellular matrix protein 1)
- PDE4DIP (phosphodiesterase 4D interacting protein)
- PTP4A1 (protein tyrosine phosphatase 4A1)
- SERPINE2 (serpin family E member 2)
- SOX4 (SRY-box transcription factor 4)
- STC2 (stanniocalcin 2)
- VAV3 (vav guanine nucleotide exchange factor 3)

Decreased expression (8):
CCDC86, BCHE, TGFBI, CXADR, SPINK5, TENT5A, GPNMB, PCP4

Set: BRD-K39120595_-666_MCF7_6.0_h_10.0_um
